Gene list: CPC005 VCAP 6H-megestrol acetate-10.0
Species: Homo sapiens
Database: Enrichr library LINCS L1000 Chem Pert
Set type: genes differentially expressed after treatment with a drug or compound
Resource: https://clue.io/

Up-regulated or higher (23):
- CIB2 (calcium and integrin binding family member 2)
- DIAPH1 (diaphanous related formin 1)
- AAGAB (alpha and gamma adaptin binding protein)
- AMDHD2 (amidohydrolase domain containing 2)
- EVA1B (eva-1 homolog B)
- ABHD2 (abhydrolase domain containing 2, acylglycerol lipase)
- ATP2C1 (ATPase secretory pathway Ca2+ transporting 1)
- AKT3 (AKT serine/threonine kinase 3)
- BLK (BLK proto-oncogene, Src family tyrosine kinase)
- SORBS3 (sorbin and SH3 domain containing 3)
- DPY19L2P2 (DPY19L2 pseudogene 2)
- PSMC6 (proteasome 26S subunit, ATPase 6)
- DPYD (dihydropyrimidine dehydrogenase)
- DNAJC4 (DnaJ heat shock protein family (Hsp40) member C4)
- DOCK2 (dedicator of cytokinesis 2)
- ARID5B (AT-rich interaction domain 5B)
- CEP85 (centrosomal protein 85)
- CD84 (CD84 molecule)
- PLS1 (plastin 1)
- ASGR2 (asialoglycoprotein receptor 2)
- DHRS2 (dehydrogenase/reductase 2)
- CCDC144A (coiled-coil domain containing 144A)
- RASGRP2 (RAS guanyl releasing protein 2)

Down-regulated or lower (25):
PPP6R1, SMNDC1, AKAP13, HYAL4, FXYD7, COPZ1, ENDOU, NPHP4, KCNA2, ATP5F1D, IFFO1, SIGLEC8, RADX, PLEKHH3, ZFAND5, XK, HTR5A, PRAMEF11, NPR2, KCNJ12, SPICE1, CAPG, TANC2, TALDO1, IL16
